# CPC020 PC3 24H-altretamine-10.0

Organism: Homo sapiens
Source: Enrichr library LINCS L1000 Chem Pert
Set type: genes differentially expressed after treatment with a drug or compound
Resource: https://clue.io/

Up-regulated or higher (12):
FGA, TNFRSF4, ATP6V1E1, PRX, APEH, SOX11, GNL3L, ABHD2, PLXNA1, SIKE1, SSTR3, PKLR

Down-regulated or lower (19):
- AKAP13 (A-kinase anchoring protein 13)
- AMIGO2 (adhesion molecule with Ig like domain 2)
- APMAP (adipocyte plasma membrane associated protein)
- ARHGEF17 (Rho guanine nucleotide exchange factor 17)
- CASP2 (caspase 2)
- CDC14B (cell division cycle 14B)
- CDK19 (cyclin dependent kinase 19)
- COPZ1 (coat protein complex I subunit zeta 1)
- CRBN (cereblon)
- DOCK6 (dedicator of cytokinesis 6)
- EIF3M (eukaryotic translation initiation factor 3 subunit M)
- EPAS1 (endothelial PAS domain protein 1)
- GGCX (gamma-glutamyl carboxylase)
- MAPKAPK5 (MAPK activated protein kinase 5)
- NMRK1 (nicotinamide riboside kinase 1)
- PDGFRA (platelet derived growth factor receptor alpha)
- TICAM1 (TIR domain containing adaptor molecule 1)
- TSPAN6 (tetraspanin 6)
- XK (X-linked Kx blood group antigen, Kell and VPS13A binding protein)
